Gene list: BE-68-LK29_10uM
Species: Homo sapiens
Database: Harmonizome dataset NIBR DRUG-seq U2OS MoA Box Gene Expression Profiles
Description: Dose=10uM, Valproic Acid, GABAergic Transmission Enhancers;Histone Deacetylase 1 (HDAC1) Inhibitors targeting ABAT, ACADSB, HDAC1, SCN1A, HDAC9 (Novartis, 3121)
Link: https://pubchem.ncbi.nlm.nih.gov/compound/3121
Set type: drug perturbation
Association: gene-drug perturbation associations by differential expression of gene following drug perturbation
Measurement: gene expression by RNA-seq

Increased expression (15):
- GAPDH (glyceraldehyde-3-phosphate dehydrogenase)
- RHOG (ras homolog family member G)
- RPL18A (ribosomal protein L18a)
- MRPS11 (mitochondrial ribosomal protein S11)
- PPDPF (pancreatic progenitor cell differentiation and proliferation factor)
- UBC (ubiquitin C)
- C19orf33 (chromosome 19 open reading frame 33)
- TUBB4B (tubulin beta 4B class IVb)
- COX4I1 (cytochrome c oxidase subunit 4I1)
- CST3 (cystatin C)
- PSMC3 (proteasome 26S subunit, ATPase 3)
- MIEN1 (migration and invasion enhancer 1)
- RPS15 (ribosomal protein S15)
- KRT17 (keratin 17)
- CDC20 (cell division cycle 20)

Decreased expression (3):
- LRRC37B (leucine rich repeat containing 37B)
- CEBPB (CCAAT enhancer binding protein beta)
- ELAVL1 (ELAV like RNA binding protein 1)
